Organism: Mus musculus
Source: Enrichr library RNAseq Automatic GEO Signatures Mouse
Set type: genes differentially expressed between conditions of a GEO RNA-seq study

Up-regulated or higher (250):
Cyp2c54, Gab1, Colec10, Ncoa4, Gbe1, Oat, Syt1, Mcc, Hsd11b1, Hcrtr2, Tacc1, Pdk1, Ntn4, Map2k6, C6, Slc30a1, Mylip, Lifr, Pah, Grsf1, Fastkd1, Slc2a2, Mup21, Flt1, Mup-ps15,
Fhod3, Aqp11, Amotl2, Mug7-ps, Hsd3b2, Stac2, Gm5855, Sspn, Papln, Gm5869, Homer2, Oit3, Slc38a4, Tmem260, Hsd3b5, Lyve1, Slc10a1, Rgs16, Gabbr2, Cpq, Mup7, Arid5b, Lipc, Cyp2c67, Otc,
Ugt2b38, Acer2, Aldh6a1, Ids, Mup17, Selp, Fzd4, Arhgef37, Nrp1, Lrit1, Pdha1, Prkag3, Htra4, Rbl2, Hcn3, Derl3, Wif1, Cyp2e1, Pklr, Aacs, Pck1, Slc25a16, Mup9, Grem2, Teddm2,
Plpp3, Elac1, Cyp4f13, Herpud2, Zfp385b, Ets1, Slc27a2, Epm2a, Lama4, Adcy9, Adarb1, Saa4, Dct, Mup1, Tgfbr3, Gm4956, Klhl2, Clmn, Pm20d1, Cxcl13, Kynu, Cyp2c68, Ugt2b1, Gm21286, Mamdc2,
Clec14a, Acmsd, Rab11b-ps2, Cyp7b1, Plscr2, Cd209b, Limch1, Tex12, Cyp4a12a, Bcas3, Gm13461, Pigr, Efnb2, Gm11992, Dmgdh, Spryd7, Cyp4b1, Ido2, Prkch, Angptl2, Prkacb, Gm2427, Abcc3, Pptc7, Abat,
Adgrf5, Gm10359, Sesn1, Cpsf4l, Cyp4a12b, Cd163, Mmut, Mup-ps16, Eif4ebp3, Dgat2, Fnip2, Tmem100, Abca8a, Ces3b, Deptor, Slc22a4, E030018B13Rik, Hectd2, Ppp3cc, Fcgr2b, Hc, Gapdhrt, Slc60a2a, Serpina4-ps1, Bag4,
Sorbs3, Acsm3, Smarca2, Cyp1a2, Aadat, Dhrs7l, Cadps2, Acad11, Pfkfb3, Ankrd44, Spry4, Scnn1a, Pi4ka, Mims1, Fbxo36, Tat, Ces3a, Ppm1l, Cntfr, Lactb, Cps1, Mpv17l, Rnf125, Mup11, Cyp2d12,
Bmp2, Lpin1, L2hgdh, L3hypdh, Slain2, P2rx3, Mug1, Slc22a28, Ndufs1, Sdha, Ubr2, Timp3, Man1a, Narf, Gm12671, Dhtkd1, Slc13a2, Them7, Wdr72, Ankrd33b, Gjc3, Ptgr2, Gstm6, Rpl15-ps3, Fam47e,
Eif4b, Mccc1, Kcnn2, Oxsm, Ca1, Dpyd, Rhobtb1, Cebpe, Shld1, Bmf, Mpzl2, Mrc1, Atosa, Ptprb, Cyp2j5, Hamp2, Fam107a, Mup13, Slc16a10, Gabrq, Pcca, Gm13456, Ltbp4, Mup12, Mug5,
Gys2, Slc1a2, Mup3, Nat1, Rbm33, Prxl2c, Gp1ba, Cbfa2t3, Dlat, Sucnr1, Acsm2, Cd300lg, Arhgap26, Nox4, Glul, Lrit2, Carmil1, Fchsd2, Rnf103, Atrnl1, Dsg1c, Pdp2, Hlf, Fam124a, Tns1

Down-regulated or lower (250):
Pkmyt1 Cenpu Ccne1 Dnai1 Dbf4 Nudt18 Anln Ifi27l2b Atp6v0e2 Kif23 Cenpp Ces2e Pafah1b3 Specc1 Chaf1b RP23-41B18.5 Fam25a Hmgb2 Gm3375 Pold1 Rrm2 Cdr2 Rad18 Mcm6 Pole
Cyb561 Srprb Exo1 Cdca7l Ccna2 Cldnd2 H1f10 Ckap2 Lgals3 Cdkn1a Cenpe Cep55 Neil3 Ckb Psat1 Plxna3 Psrc1 Irs4 Dlgap5 Cenps Prelid2 E2f1 Prc1 Parpbp Crat
Unc119 Trim59 Clspn Acnat2 S100a10 Dynll1 Nuf2 BC021614 Gm7334 Mpp1 Ncaph Cd63 Gstp1 BC030867 Uap1l1 Poc1a Cyp3a11 Kif22 Aunip Haus8 Cdc6 Nme6 Ankle1 Lgals1 Ddit4l
Rbmx2 Rad51 Grhl1 Atp5if1 Jpt1 4930579G24Rik Clstn3 Mcm2 Cenpf Spon2 Gm14276 Dbndd2 Pkn3 Rpa2 Ca2 Rpl15-ps6 Pask Diaph3 Cdt1 Cdc25b Snrnp25 Cks1b Nsl1 Cdca2 Troap
Oip5 Rbp1 Cdca8 Racgap1 Ercc6l S100a11 Birc5 Knl1 Gm13237 Ect2 Cdca3 Nek2 Gins3 Pclaf Lrr1 Nusap1 Mtfr2 Ndc80 Lmna Iqgap3 Traip Kifc5b Smim24 Isyna1 Mcm5
Fignl1 Uhrf1 Kntc1 Aurkb Apoc2 Srxn1 H2az1 Rad54l Igdcc4 Melk Guca1a Cenpi Gm2a Ttk Ube2c Serpinb8 Tmed3 Cenpm Ptgr1 Ckap4 Anxa2 Inka2 Spdl1 Orc1 Haspin
Kifc1 Ncapd2 Fancd2 Cdc45 Slc1a4 Cenph Tagln2 Rad51ap1 Recql4 Dynlt1f Tmem139 Pbk Kif18b Cyp4f16 Hmmr 9030619P08Rik Prtn3 Cep72 Cyp2a22 Fancb Ocstamp Gas2l3 Ncapg Bax Espl1
Zwilch Vxn Stil Fanci Cd9 Plk4 Knstrn Rad51c Sapcd2 Gins2 Cdc7 Mad2l1 Top2a Polq Ccnb1 Foxm1 Arhgap11a Rab34 Prim1 Kbtbd6 Kif14 Incenp Lig1 Mtmr11 2700099C18Rik
Dsn1 Mtnr1a Stmn1 Chaf1a Tmem43 Rrm1 Ccnb2 Spc24 Spag5 Phlda3 Ifi30 Fam81a Selenoh Syt12 Plxnb1 Eme1 Fanca Rps2-ps10 Trip13 Cdc25c Aen Ckap2l Tyms Asf1b Dynlt1a
Fen1 Cenpn Tpx2 Tedc1 Chtf18 Tcf19 Bub1b Tacc3 Bard1 Prr11 Ticrr Dut Atp2b2 Cdkn3 Pimreg Cdk1 Sgo1 Cdca5 Rad54b Ska1 Efcab11 Kif4 Bub1 Golt1b Chek2

Set: Consequences Beta-Pdgfr Hepatic Stellate GSE52234 1
Study: GSE52234
